# AZD1390_SW 900

Organism: Homo sapiens
Source: Harmonizome dataset Tahoe Therapeutics Tahoe 100M Perturbation Atlas
Set type: drug perturbation
Association: gene-drug perturbation associations by differential expression of gene following drug perturbation
Measurement: gene expression by RNA-seq

AZD1390 perturbation in SW 900 cell line (Tahoe Therapeutics)

Increased expression (100):
NRG1, HMGA2, FN1, EXT1, STC2, GLIS3, EFNA5, ZSWIM6, AEBP2, INTS6, HIPK2, LIMCH1, HIVEP2, CDH11, RAI14, VCL, ASPH, KCNMA1, AHRR, LOXL2, SEMA4A, GRB10, SLC5A3, SMAD3, SLC35F3,
TNS3, TRIO, SAMD4A, DCBLD2, PALLD, ITGA1, TMEM156, LRMDA, HERC4, FLNA, RASAL2, DNAH5, SEPTIN9, NPAS2, SHB, EGFR, PLEC, TBC1D8, MAML2, FBN1, TAS2R14, SYT1, PLCB1, ABR, NFATC2,
NTN4, BICD1, MLPH, TENM4, FAT1, CAMK1D, TBC1D22A, PRKCA, ARHGAP35, TSHZ2, POU2F2, CNIH3, ZMIZ1, DOCK5, RANBP17, CCSER1, GPATCH2L, NXN, SOX5, PITPNC1, PDLIM5, CTBP2, OXR1, UBASH3B, CRIM1,
KCNQ5, IMMP2L, TUFT1, ZC3H12C, CCDC138, NHS, AGPAT4, FGF18, SHC3, CLIP2, ZBTB20, LRRC23, ZHX2, RABGAP1L, AGO2, MRPS6, GALNT2, PRH1, NAV1, RAD51B, ERRFI1, EPC2, AGAP1, NBEA, RPH3AL

Decreased expression (100):
- GAPDH (glyceraldehyde-3-phosphate dehydrogenase)
- MT2A (metallothionein 2A)
- NAMPT (nicotinamide phosphoribosyltransferase)
- PTMA (prothymosin alpha)
- VIM (vimentin)
- HSP90B1 (heat shock protein 90 beta family member 1)
- RBPJ (recombination signal binding protein for immunoglobulin kappa J region)
- FTL (ferritin light chain)
- PABPC1 (poly(A) binding protein cytoplasmic 1)
- RPS6 (ribosomal protein S6)
- ERO1A (endoplasmic reticulum oxidoreductase 1 alpha)
- CXCL8 (C-X-C motif chemokine ligand 8)
- HIF1A (hypoxia inducible factor 1 subunit alpha)
- TMSB10 (thymosin beta 10)
- HSPA5 (heat shock protein family A (Hsp70) member 5)
- FTH1 (ferritin heavy chain 1)
- NUCKS1 (nuclear casein kinase and cyclin dependent kinase substrate 1)
- CENPF (centromere protein F)
- CANX (calnexin)
- S100A6 (S100 calcium binding protein A6)
- RNF145 (ring finger protein 145)
- B2M (beta-2-microglobulin)
- SEPTIN7 (septin 7)
- HILPDA (hypoxia inducible lipid droplet associated)
- HSP90AB1 (heat shock protein 90 alpha family class B member 1)
- RTN4 (reticulon 4)
- OGA (O-GlcNAcase)
- ZNF292 (zinc finger protein 292)
- YWHAZ (tyrosine 3-monooxygenase/tryptophan 5-monooxygenase activation protein zeta)
- HLA-B (major histocompatibility complex, class I, B)
- RPLP1 (ribosomal protein lateral stalk subunit P1)
- ARID4B (AT-rich interaction domain 4B)
- ACBD3 (acyl-CoA binding domain containing 3)
- KMT2E (lysine methyltransferase 2E (inactive))
- RBM39 (RNA binding motif protein 39)
- RPL35A (ribosomal protein L35a)
- TOP2A (DNA topoisomerase II alpha)
- MAP4K4 (mitogen-activated protein kinase kinase kinase kinase 4)
- WAC (WW domain containing adaptor with coiled-coil)
- NAP1L1 (nucleosome assembly protein 1 like 1)
- PRRC2C (proline rich coiled-coil 2C)
- SPAG9 (sperm associated antigen 9)
- WDR45B (WD repeat domain 45B)
- RPL12 (ribosomal protein L12)
- TPT1 (tumor protein, translationally-controlled 1)
- MAP3K2 (mitogen-activated protein kinase kinase kinase 2)
- RPS19 (ribosomal protein S19)
- TXNIP (thioredoxin interacting protein)
- RPL37A (ribosomal protein L37a)
- RICTOR (RPTOR independent companion of MTOR complex 2)
- GOLGA4 (golgin A4)
- RPS12 (ribosomal protein S12)
- UGCG (UDP-glucose ceramide glucosyltransferase)
- P4HA1 (prolyl 4-hydroxylase subunit alpha 1)
- PGK1 (phosphoglycerate kinase 1)
- NDRG1 (N-myc downstream regulated 1)
- RPL26 (ribosomal protein L26)
- RPS8 (ribosomal protein S8)
- HELZ (helicase with zinc finger)
- KDM5B (lysine demethylase 5B)
- TM9SF3 (transmembrane 9 superfamily member 3)
- NUP58 (nucleoporin 58)
- UBA6 (ubiquitin like modifier activating enzyme 6)
- NEK7 (NIMA related kinase 7)
- ELL2 (elongation factor for RNA polymerase II 2)
- RPS24 (ribosomal protein S24)
- MIS18BP1 (MIS18 binding protein 1)
- LCORL (ligand dependent nuclear receptor corepressor like)
- TFG (trafficking from ER to golgi regulator)
- RPL23 (ribosomal protein L23)
- RPL9 (ribosomal protein L9)
- RLF (RLF zinc finger)
- XPO1 (exportin 1)
- RPS21 (ribosomal protein S21)
- ARL6IP1 (ARL6 interacting reticulophagy regulator 1)
- RPS16 (ribosomal protein S16)
- MARCHF6 (membrane associated ring-CH-type finger 6)
- ANLN (anillin, actin binding protein)
- RPLP0 (ribosomal protein lateral stalk subunit P0)
- S100A10 (S100 calcium binding protein A10)
- RPS25 (ribosomal protein S25)
- RAB1A (RAB1A, member RAS oncogene family)
- COPA (coat protein complex I subunit alpha)
- NPEPPS (aminopeptidase puromycin sensitive)
- FAM13A (family with sequence similarity 13 member A)
- TAX1BP1 (Tax1 binding protein 1)
- RNF24 (ring finger protein 24)
- GNAS (GNAS complex locus)
- CTNNB1 (catenin beta 1)
- TENT2 (terminal nucleotidyltransferase 2)
- EPS8 (EGFR pathway substrate 8, signaling adaptor)
- UBR5 (ubiquitin protein ligase E3 component n-recognin 5)
- RAD21 (RAD21 cohesin complex component)
- KTN1 (kinectin 1)
- MKI67 (marker of proliferation Ki-67)
- PCBP2 (poly(rC) binding protein 2)
- LGALS1 (galectin 1)
- CDC27 (cell division cycle 27)
- IER3 (immediate early response 3)
- RBM25 (RNA binding motif protein 25)
